Primary Skeletal Myotubes Mondoa GSE126766 1
Homo sapiens, Enrichr library RNAseq Automatic GEO Signatures Human

Study: GSE126766
Set type: genes differentially expressed between conditions of a GEO RNA-seq study

Up-regulated or higher (250):
ABCB6, ABLIM1, ACTA2, ACTG2, ACTN4, ADAM12, ADAM19, ADAMTSL1, ADAR, ADGRG1, ADGRG5, AGRN, ALDH1B1, ALPK3, AMIGO2, AMMECR1, ANKRD13A, ANKRD52, ANXA2, ARHGAP23, ARHGDIA, ARHGEF17, ARNT2, ATP13A2, AVL9,
B3GAT3, B4GALT1, BCL2L11, BST1, C18orf32, C1orf198, C1QL4, C1QTNF5, CACNG6, CALM2, CAP1, CCN2, CCND1, CD34, CDC25B, CDH15, CDKN1C, CEMIP, CERS2, CITED2, CLPTM1, CMTM4, CNN2, COL12A1, COL19A1,
COL1A1, COL4A1, COL4A2, CORO7, CPA4, CSRNP1, CSRP2, CTDSP2, CXCR4, CYB5R1, DDAH1, DDX60, DDX60L, DGCR2, EHD1, EIF3J, ELN, EMP1, FAM78A, FBXL22, FBXO10, FGF1, FILIP1L, FJX1, FLG,
FLNA, FLNB, FLNC, FOLR1, FURIN, FZD8, GAA, GALNT10, GATAD2A, GATM, GDF6, GGA3, GMFB, GRINA, HDAC4, HDHD2, HHAT, HLA-C, HMGA1, HMGA2, HNRNPA1, HSPA5, HYOU1, IFI27, IFI44,
IFI6, IFIT1, IFIT2, IFIT3, IGFBP3, IL1RAP, INPPL1, IRF6, ISG15, ITGA4, JPT1, JUN, KCNH3, KIFC3, KISS1, KSR1, LAPTM5, LBH, LHFPL2, LIF, LOXL2, LPCAT2, LRP10, LRP4, LTBP3,
MAPRE3, MCL1, MEGF6, MFAP3L, MFGE8, MLLT1, MLLT6, MMP2, MPRIP, MTRNR2L12, MTRNR2L4, MTRNR2L8, MXRA8, MYH9, MYLK, NEBL, NECAP1, NEDD4, NGFR, NRG1, OAS3, OXTR, P2RX6, PACSIN1, PAMR1,
PAN2, PAWR, PDCD1LG2, PDIA6, PDLIM7, PDXK, PGA4, PGA5, PHC2, PHLDB1, PIEZO1, PIP5K1C, PKD1, PKP1, PMEPA1, PML, PNRC2, PRRC2B, PSKH1, PTAR1, RAB30, RAPGEF5, RARA, RBPJ, RCAN1,
REEP1, RGS4, RHOB, RIGI, RIMS1, RNF121, RNF213, RNF217, SAA1, SCX, SDC3, SEMA6A, SEMA7A, SERPINE1, SERPINE2, SGK1, SGPL1, SH3GL1, SH3RF1, SHISA9, SHROOM2, SIRPA, SLC16A2, SLC22A5, SLC23A2,
SLC3A2, SLC4A4, SLC7A5, SLC7A7, SNX12, SPOCD1, SRL, STAT2, STK39, SUPT5H, SZRD1, TACC2, TAGLN, TBC1D2B, TDG, TENM2, TGM2, THBD, THBS1, TLCD5, TLN1, TMCC1, TMEM164, TMSB4X, TNFAIP1,
TNFRSF12A, TNFSF4, TNK2, TNRC18, TRAM2, TRIM14, TRIM25, TRIM9, TSPAN2, TSPAN4, TTYH3, TUFT1, UBE2J1, UGCG, ULK4, VCAM1, VGLL2, VGLL4, WBP1L, WIPF2, WTIP, XAF1, XRCC4, YWHAQ, ZNFX1

Down-regulated or lower (250):
A2M, ACAA2, ACSL1, ACSL4, ADAM10, ADPGK, AFF4, AKR1C1, ALS2, ANK2, ANKRD1, ANO6, APPL1, ARMC1, ARRDC4, ATP7A, ATP8A1, AZIN1, BAZ1A, BMS1, BNIP2, BTRC, CACNA2D1, CALM1, CALU,
CASQ2, CAV3, CAVIN4, CBX3, CCDC93, CDC27, CDC42SE2, CDH13, CDK6, CDKN1A, COL14A1, COL15A1, COL24A1, COL5A3, COPS4, COQ5, CRLS1, CRMP1, CSDE1, CSRNP3, CTDSPL, CTNNA3, CTNNAL1, CTSL, CUL4A,
CYLD, DCAF6, DCLK1, DCUN1D2, DDX18, DHTKD1, DLST, DMD, EI24, EIF1AX, ELMOD2, ELOVL5, ERGIC1, ERLEC1, EXOC4, F13A1, FADS1, FADS2, FAM53C, FAM91A1, FER1L6, FERMT2, FERRY3, FILIP1, FRMD4B,
FYN, GABARAPL1, GASK1B, GFPT1, GID8, GNPDA1, GNPTAB, GOLIM4, GOLM1, GPC6, GPNMB, HNRNPA2B1, HSPA9, IARS1, IDH1, IER3IP1, IGSF22, IL32, INKA2, IPMK, IPO5, ITGA10, ITGAV, KANK1, KCNN3,
KIF5B, KLHL15, KLHL24, KLHL31, KLHL41, KLHL7, KTN1, L1CAM, LAMA2, LAMC1, LDHA, LDLR, LIMCH1, LIN7C, LMO7, LMOD2, MAMDC2, MAP1LC3B, MAP3K7CL, MAP4K4, MAPKAP1, MCAM, MEF2C, MLLT11, MLXIP,
MMGT1, MORF4L1, MSI2, MTX3, MYBPC1, MYH1, MYH10, MYH2, MYH6, MYH7, MYH8, MYL1, MYL2, MYOM1, NARS1, NCAM1, NDEL1, NEK7, NIPSNAP2, NNT, NOB1, NQO1, NR2F6, NXPE3, OLFML2A,
OLFML2B, OPA1, OPTN, OSGIN2, PADI2, PAM, PANK1, PAQR5, PCYOX1, PDE4DIP, PFKM, PGK1, PGM5, PHF20, PHKG1, PLCG1, POLR2M, PPIG, PPM1E, PRDX3, PRKAR2A, PRSS23, PSMC6, RBFOX2, RBSN,
RECQL, RP11-47I22.4, RPTN, RRM2B, RWDD4, S100A4, SAMTOR, SCARB2, SCD, SDC4, SEC22B, SEL1L, SENP2, SF3B3, SKIC3, SLC15A4, SLC25A24, SLC25A46, SLC2A5, SLC30A9, SLC31A2, SLC38A1, SLC40A1, SLC7A11, SMAP2,
SMARCE1, SMG5, SNX13, SPTY2D1, ST13, STAU2, STMN2, STRADB, STYX, SVIL, SYNJ2BP, TBC1D19, TCAP, TEAD2, TENT4B, TFPI, TFRC, TIMM17A, TMED8, TMEM167A, TMEM64, TMTC1, TMX1, TNFRSF21, TOMM5,
TPM3, TRAK2, TRDN, TTC19, TTL, TXLNB, TXNIP, TXNRD1, UBE2W, UBE3B, UBFD1, UBN1, UFM1, USP12, WI2-1896O14.1, WSCD1, WWTR1, XPOT, ZCCHC17, ZDBF2, ZDHHC20, ZNF106, ZNF24, ZNF322, ZZZ3
